# CB-92-FS28_10uM

Organism: Homo sapiens
Source: Harmonizome dataset NIBR DRUG-seq U2OS MoA Box Gene Expression Profiles
Set type: drug perturbation
Association: gene-drug perturbation associations by differential expression of gene following drug perturbation
Measurement: gene expression by RNA-seq

Dose=10uM (Novartis)

Increased expression (107):
LGALS1, FAU, CRYAB, COX5B, ROMO1, ELOB, RPL18A, RPS27, CST3, C19orf33, RPL35, SCD, RPS18, RPL28, RPL37, RPS29, RPS21, RPL13A, NDUFA11, RPL32, RPLP2, RPL36, NDUFB11, RPS5, SSR4,
C12orf57, RPS16, RPS17, UBA52, KRT17, RPLP0, S100A9, GSTP1, RPL34, RPL10A, COX6B1, TRMT112, KRT18, ATP5MF, UBC, TMSB10, POLR2L, APRT, PPDPF, MRPL13, BLVRB, RPS11, RPL15, PFDN5, UQCR10,
CDC20, DDTL, RPL31, COX6A1, RPL38, MRPL52, TSTD1, PSMB6, HSPB1, UQCR11, PHPT1, RPLP1, PSMB3, NDUFB7, RPS15, NENF, TMA7, PTRHD1, SH3D19, RPS9, COX8A, RPL27A, DBI, UXT, RPS3,
MZT2B, TIMM10, MYL12B, S100A11, ZNF90, RPP21, TIMP1, ECI1, COX7C, MRPL14, NDUFS8, PRDX5, RNF181, PAGE2B, SPRR2D, SNU13, BLOC1S1, PLK5, RPL37A, RUVBL2, ACYP2, TNNI3, RPL30, RPL8, UBL5,
GPX1, S100A6, S100A2, DPM3, POLR2I, NDUFB9, RPS15A

Decreased expression (13):
TEX2 DNAJC5 MCM3 PKM ITPRID2 DNMT1 NFKBIA TARDBP HNRNPA2B1 SPARC AGO3 HNRNPAB SF3B3
